Gene set: Dimethyl fumarate_J82
Species: Homo sapiens
Database: Harmonizome dataset Tahoe Therapeutics Tahoe 100M Perturbation Atlas
Description: Dimethyl fumarate perturbation in J82 cell line (Tahoe Therapeutics)
Set type: drug perturbation
Association: gene-drug perturbation associations by differential expression of gene following drug perturbation
Measurement: gene expression by RNA-seq

Increased expression (100):
- SERPINE1 (serpin family E member 1)
- FTH1 (ferritin heavy chain 1)
- ATP13A3 (ATPase 13A3)
- MYH9 (myosin heavy chain 9)
- PALM2AKAP2 (PALM2 and AKAP2 fusion)
- SEC61A1 (SEC61 translocon subunit alpha 1)
- ZNF841 (zinc finger protein 841)
- FLNB (filamin B)
- SLC12A8 (solute carrier family 12 member 8)
- HLA-A (major histocompatibility complex, class I, A)
- PHLDB2 (pleckstrin homology like domain family B member 2)
- FLNA (filamin A)
- SMAD3 (SMAD family member 3)
- KLF7 (KLF transcription factor 7)
- FNDC3B (fibronectin type III domain containing 3B)
- ELL2 (elongation factor for RNA polymerase II 2)
- PRRC2A (proline rich coiled-coil 2A)
- TRIO (trio Rho guanine nucleotide exchange factor)
- MSN (moesin)
- LOC112694756 (uncharaterized LOC112694756)
- BCL2L1 (BCL2 like 1)
- P4HB (prolyl 4-hydroxylase subunit beta)
- TPM3 (tropomyosin 3)
- PPP3CA (protein phosphatase 3 catalytic subunit alpha)
- UBA6 (ubiquitin like modifier activating enzyme 6)
- ARF4 (ARF GTPase 4)
- ACTN1 (actinin alpha 1)
- GOLPH3 (golgi phosphoprotein 3)
- ERBIN (erbb2 interacting protein)
- UAP1 (UDP-N-acetylglucosamine pyrophosphorylase 1)
- CALU (calumenin)
- ITGA3 (integrin subunit alpha 3)
- COL5A1 (collagen type V alpha 1 chain)
- PODXL (podocalyxin like)
- KPNA4 (karyopherin subunit alpha 4)
- CD44 (CD44 molecule (IN blood group))
- MCL1 (MCL1 apoptosis regulator, BCL2 family member)
- L1CAM (L1 cell adhesion molecule)
- COL7A1 (collagen type VII alpha 1 chain)
- OSMR (oncostatin M receptor)
- NUP153 (nucleoporin 153)
- NEK7 (NIMA related kinase 7)
- PICALM (phosphatidylinositol binding clathrin assembly protein)
- CCNL1 (cyclin L1)
- NAV2 (neuron navigator 2)
- DIDO1 (death inducer-obliterator 1)
- NCOR2 (nuclear receptor corepressor 2)
- SEC22B (SEC22 homolog B, vesicle trafficking protein)
- SLC6A6 (solute carrier family 6 member 6)
- SUCO (SUN domain containing ossification factor)
- UBR4 (ubiquitin protein ligase E3 component n-recognin 4)
- SPTBN1 (spectrin beta, non-erythrocytic 1)
- TMEM41B (transmembrane protein 41B)
- MICAL2 (microtubule associated monooxygenase, calponin and LIM domain containing 2)
- DHX15 (DEAH-box helicase 15)
- UACA (uveal autoantigen with coiled-coil domains and ankyrin repeats)
- DAB2 (DAB adaptor protein 2)
- ARID1A (AT-rich interaction domain 1A)
- SEC16A (SEC16 homolog A, endoplasmic reticulum export factor)
- STC2 (stanniocalcin 2)
- EIF4G1 (eukaryotic translation initiation factor 4 gamma 1)
- ARGLU1 (arginine and glutamate rich 1)
- VPS53 (VPS53 subunit of GARP complex)
- ANO6 (anoctamin 6)
- IL6ST (interleukin 6 cytokine family signal transducer)
- XPO6 (exportin 6)
- ZNF148 (zinc finger protein 148)
- DPM1 (dolichyl-phosphate mannosyltransferase subunit 1, catalytic)
- TMF1 (TATA element modulatory factor 1)
- VEGFC (vascular endothelial growth factor C)
- DENND5A (DENN domain containing 5A)
- LENG8 (leukocyte receptor cluster member 8)
- RASA2 (RAS p21 protein activator 2)
- HPS3 (HPS3 biogenesis of lysosomal organelles complex 2 subunit 1)
- TBK1 (TANK binding kinase 1)
- SDC4 (syndecan 4)
- TBC1D23 (TBC1 domain family member 23)
- ELOVL5 (ELOVL fatty acid elongase 5)
- KDM6A (lysine demethylase 6A)
- HEG1 (heart development protein with EGF like domains 1)
- SUPT6H (SPT6 homolog, histone chaperone and transcription elongation factor)
- PTPN1 (protein tyrosine phosphatase non-receptor type 1)
- TLN1 (talin 1)
- USP47 (ubiquitin specific peptidase 47)
- SEPTIN9 (septin 9)
- FAM219A (family with sequence similarity 219 member A)
- RPL3 (ribosomal protein L3)
- OSBP (oxysterol binding protein)
- YEATS2 (YEATS domain containing 2)
- ICE1 (interactor of little elongation complex ELL subunit 1)
- MIDEAS (mitotic deacetylase associated SANT domain protein)
- SCFD2 (sec1 family domain containing 2)
- NAMPT (nicotinamide phosphoribosyltransferase)
- HELZ (helicase with zinc finger)
- DDB1 (damage specific DNA binding protein 1)
- SNRNP200 (small nuclear ribonucleoprotein U5 subunit 200)
- ECPAS (Ecm29 proteasome adaptor and scaffold)
- SRRM2 (serine/arginine repetitive matrix 2)
- CPAP (centrosome assembly and centriole elongation protein)
- PMM2 (phosphomannomutase 2)

Decreased expression (100):
- MT2A (metallothionein 2A)
- FTL (ferritin light chain)
- NALF1 (NALCN channel auxiliary factor 1)
- HSPA5 (heat shock protein family A (Hsp70) member 5)
- FN1 (fibronectin 1)
- IGFBP3 (insulin like growth factor binding protein 3)
- ABI3BP (ABI family member 3 binding protein)
- MARCKS (myristoylated alanine rich protein kinase C substrate)
- MT1X (metallothionein 1X)
- TMSB10 (thymosin beta 10)
- DEK (DEK proto-oncogene)
- RPL35A (ribosomal protein L35a)
- TPT1 (tumor protein, translationally-controlled 1)
- PTMA (prothymosin alpha)
- RPS6 (ribosomal protein S6)
- GAPDH (glyceraldehyde-3-phosphate dehydrogenase)
- PHACTR1 (phosphatase and actin regulator 1)
- HSP90AA1 (heat shock protein 90 alpha family class A member 1)
- VIM (vimentin)
- INTS6 (integrator complex subunit 6)
- AKAP12 (A-kinase anchoring protein 12)
- RPLP2 (ribosomal protein lateral stalk subunit P2)
- DLG1 (discs large MAGUK scaffold protein 1)
- RPS8 (ribosomal protein S8)
- HMGB1 (high mobility group box 1)
- NAP1L1 (nucleosome assembly protein 1 like 1)
- RPL12 (ribosomal protein L12)
- HLA-B (major histocompatibility complex, class I, B)
- AHNAK (AHNAK nucleoprotein)
- S100A10 (S100 calcium binding protein A10)
- RPL23 (ribosomal protein L23)
- YWHAB (tyrosine 3-monooxygenase/tryptophan 5-monooxygenase activation protein beta)
- IFI6 (interferon alpha inducible protein 6)
- HSPD1 (heat shock protein family D (Hsp60) member 1)
- GNAS (GNAS complex locus)
- HSPH1 (heat shock protein family H (Hsp110) member 1)
- RPLP1 (ribosomal protein lateral stalk subunit P1)
- PABPC1 (poly(A) binding protein cytoplasmic 1)
- HNRNPA2B1 (heterogeneous nuclear ribonucleoprotein A2/B1)
- NUCKS1 (nuclear casein kinase and cyclin dependent kinase substrate 1)
- TLE4 (TLE family member 4, transcriptional corepressor)
- UGCG (UDP-glucose ceramide glucosyltransferase)
- ZFP36L1 (ZFP36 like 1 zinc finger CCCH-type)
- ADM (adrenomedullin)
- RPS24 (ribosomal protein S24)
- CALM1 (calmodulin 1)
- DNAJA1 (DnaJ heat shock protein family (Hsp40) member A1)
- F3 (coagulation factor III, tissue factor)
- HNRNPH1 (heterogeneous nuclear ribonucleoprotein H1)
- CALM2 (calmodulin 2)
- RPL34 (ribosomal protein L34)
- RPS3 (ribosomal protein S3)
- PSMA7 (proteasome 20S subunit alpha 7)
- IFITM3 (interferon induced transmembrane protein 3)
- BASP1 (brain abundant membrane attached signal protein 1)
- B2M (beta-2-microglobulin)
- CAVIN1 (caveolae associated protein 1)
- TMSB4X (thymosin beta 4 X-linked)
- IER3 (immediate early response 3)
- CCND1 (cyclin D1)
- RPS19 (ribosomal protein S19)
- HNRNPU (heterogeneous nuclear ribonucleoprotein U)
- IGFBP5 (insulin like growth factor binding protein 5)
- VDAC1 (voltage dependent anion channel 1)
- SF3B2 (splicing factor 3b subunit 2)
- EIF5B (eukaryotic translation initiation factor 5B)
- RPS21 (ribosomal protein S21)
- RPS13 (ribosomal protein S13)
- S100A6 (S100 calcium binding protein A6)
- PLCB4 (phospholipase C beta 4)
- EIF2S2 (eukaryotic translation initiation factor 2 subunit beta)
- RPL31 (ribosomal protein L31)
- RAI14 (retinoic acid induced 14)
- RPL26 (ribosomal protein L26)
- NPM1 (nucleophosmin 1)
- RPS23 (ribosomal protein S23)
- C6orf62 (chromosome 6 open reading frame 62)
- SLC25A36 (solute carrier family 25 member 36)
- RPL32 (ribosomal protein L32)
- HSP90B1 (heat shock protein 90 beta family member 1)
- RPL35 (ribosomal protein L35)
- RAB7A (RAB7A, member RAS oncogene family)
- CDK6 (cyclin dependent kinase 6)
- ACTG1 (actin gamma 1)
- ZSWIM6 (zinc finger SWIM-type containing 6)
- DIAPH3 (diaphanous related formin 3)
- PLIN2 (perilipin 2)
- PARP14 (poly(ADP-ribose) polymerase family member 14)
- EIF4G3 (eukaryotic translation initiation factor 4 gamma 3)
- RPL11 (ribosomal protein L11)
- TPM4 (tropomyosin 4)
- JUN (Jun proto-oncogene, AP-1 transcription factor subunit)
- RPL37 (ribosomal protein L37)
- RPL36A (ribosomal protein L36a)
- KRT7 (keratin 7)
- EIF1 (eukaryotic translation initiation factor 1)
- ZC3HAV1 (zinc finger CCCH-type containing, antiviral 1)
- MTHFD1L (methylenetetrahydrofolate dehydrogenase (NADP+ dependent) 1 like)
- YWHAE (tyrosine 3-monooxygenase/tryptophan 5-monooxygenase activation protein epsilon)
- SEMA5A (semaphorin 5A)
